Organism: Homo sapiens
Source: CM4AI KOLF21J CRISPRi Gene Perturbation Atlas, Harmonizome

Up-regulated genes (222):
MPLKIP, CAGE1, FMOD, PDCD1, SYCE1, MPHOSPH6, ICAM2, NUTM2F, FITM1, BEST3, CA6, TDRD10, SPMIP10, ZNF407, YIPF7, ETV3L, GALR2, TREML1, CIDEA, CMSS1, KIF4B, TLR7, ZNF705A, FAM177B, OR10AG1,
KIF21B, PRDM12, TOR4A, CYP2A6, ZBP1, SLC46A3, F3, SOST, EIF3H, SELL, TMEM86A, NPIPA9, UBQLNL, SF3B2, ZNF226, TM4SF1, PTH1R, KL, KLHL1, MDFI, MANBA, BMP3, CBFA2T2, LRRC43, MS4A5,
SPMIP1, TF, SEPTIN14, KRT3, HPGDS, P2RX2, NDNF, EXOC7, ARL11, SMIM45, GPT2, BDKRB1, ABCA9, C3orf52, OR2J2, ITGB7, MT3, SLC22A13, SNORC, LRRC71, ZNF768, FGF17, TCERG1L, ARX, RGS8,
KLF1, TRIM7, DPPA3, TNFSF15, CD69, FATE1, RACK1, AWAT1, CDKN2A, RIPK3, SLC5A1, KIF2B, NTSR1, MUC20, NFIC, CATSPERZ, RSAD2, PHIP, OLIG3, CFHR5, GAL3ST2, KCTD12, NPY2R, SPMIP7, PSMA8,
BCL2A1, CHMP4C, GPR88, PVRIG, FBXO39, NR0B1, RUVBL2, COX6B1, NLRP14, UTS2, H4C15, S100A5, FJX1, CFAP418, PRRT1B, WFDC11, C11orf16, CIMIP1, MAP10, TFEC, ARHGAP20, CALHM3, PCDHGA4, C5AR2, DNAH9,
ADAMTS5, PROZ, CST11, OSR2, SYNGR4, C19orf67, COX7B2, LKAAEAR1, EOMES, USP50, ZAR1, PARP8, ACKR1, P2RY11, SEMA3D, GOLGA3, GLYATL1B, LOXL1, LPO, ENTHD1, GALNS, SSPN, TCP11, OR7C1, CCDC27,
TESPA1, ASB17, ZNF726, CCDC42, CREG1, CASZ1, GH1, AGAP2, CFHR4, IL22RA2, KRTAP4-1, ADAD1, PRICKLE4, ONECUT3, NFAM1, SYT5, DDX52, TSPAN8, CCN6, DRC5, CTSW, NRROS, TBX3, RPE, SAMD15,
ISLR, LRFN4, RAB7B, GPR62, LAMB4, HOATZ, CMTM6, CCR10, BCAS4, PTRH1, SIGLEC7, DNAJC16, AMPD2, TNFRSF19, HERC1, SPATA9, CCDC167, OLFM4, PODN, DUOXA1, CXCL13, ORM1, CEBPE, TMEM202, MRPS21,
CCDC195, NHLRC4, TAS2R1, MYOCOS, C7, RSPO3, ARGFX, POTEF, EDN3, SOWAHB, BIRC7, SYTL5, RGPD4, TIGD6, OR5V1, KCNJ1, SNX5, IER5L, GORASP1, MYOM2, ZC3H12C, SMCO1

Silenced gene: CHRNA5
